Organism: Mus musculus
Source: Enrichr library Drug Perturbations from GEO
Set type: genes differentially expressed after treatment with a drug or compound
Resource: http://www.ncbi.nlm.nih.gov/geo/

Up-regulated or higher (325):
1110004F10Rik, 5730408K05Rik, Abcg2, Abracl, Acaa2, Actn1, Ahcy, Aifm1, Aimp1, Ak2, Akr1a1, Angel2, Anp32b, Anxa1, Arhgdib, Atox1, Atp1b3, Atp5c1-ps, Atp5f1a, Atp5f1c, Atp5if1, Atp5mj, Atp5mk, Atp5pf, Atp5po,
Atp6v1a, Banf1, Bcap31, Bex4, Bmi1, Brca1, Brk1, Bud31, Bzw2, Calm1, Calm2, Cavin3, Cbfb, Ccna2, Ccnb2, Ccng1, Cct7, Cd63, Cdc7, Cdca7l, Cdk1, Cdkn1a, Cetn3, Chchd3, Chek1,
Cks1b, Cnpy2, Cops6, Cox17, Cox5b, Cox6a1, Cox6c, Cox7a2, Cox7b, Cox7c, Cyc1, Cyfip1, Cyp4b1, Dctn3, Dctpp1, Ddit4, Dek, Dhx9, Dnajc2, Dnajc8, Dnajc9, Dscaml1, Dstn, Dtl, Dtymk,
Dynlrb1, E2f8, Ect2, Ei24, Eif3g, Eif3j1, Elob, Emp3, Epc1, Erh, Fbl, Fcf1, Fkbp1a, Fkbp2, Fmc1, Frrs1, Ftl1-ps2, G3bp1, Gar1, Gart, Gbp3, Glrx3, Cycs, Gm11847, Gm12693,
Gm15772, GM19286, GM19491, Gng5, Gpi1, H2-T22, H2ac6, H2az1, H2az2, H3f3b, Hat1, Hbb-b1, Hbb-b2, Hdgf, Hint1, Hmgb3, Hmgn1, Hmgn2-ps1, Hmgn5, Hnrnpa2b1, Hprt1, Hsd17b10, Hspd1, Hspe1, Hypk,
Ifitm3, Irgm2, Isoc1, Itgb1, Kmt5a, Krtcap2, Larp4b, Lgals1, Lrba, Lsm3, Lsm7, Ly6a, Mad2l1, Mapre1, Mbnl1, Mcm3, Mdh2, Micos10, Morf4l1, Mpc2, Mrfap1, Mrpl18, Mrpl27, Mrpl35, Myl12a,
Myl12b, Napsa, Nckap1, Ncor1, Ndufa2, Ndufa5, Ndufa8, Ndufa9, Ndufab1, Ndufb2, Ndufb5, Ndufb8, Ndufs6, Nhp2, Nop10, Npm1, Nras, Nt5dc2, Nucks1, Nucleolin, Nutf2, Oxct1, Park7, Parp2, Pbx3,
Pcbd2, Pcbp2, Pcna, Pdap1, Pdia3, Pdk3, Pgam1, Pgk1, Pgm2, Pla2g12a, Plk4, Plp2, Pnp, Polr2f, Polr2g, Polr2k, Polr3k, Pomp, Ppia, Ppib, Ppid, Prdx1, Prdx4, Prmt1, Psat1,
Psma2, Psma5, Psma6, Psmb10, Psmb3, Psmb6, Psmb8, Psmb9, Psmc2, Psmc6, Psmd1, Psmd14, Psme1, Ptbp3, Ptges3, Ptma, Qdpr, Rab26os, Rabggtb, Ramac, Ran, Ranbp1, Rars2, Rbbp4, Rbbp7,
Rbl1, Rbm3, Rbm8a, Rer1, Rfc2, Rnaset2a, Romo1, Rpl10a, Rpl13a, Rpl18, Rpl19, Rpl23a, Rpl34, Rpl37, Rpl37a, Rpl41, Rpl6, Rpl7a, Rpl8, Rplp0, Rplp1, Rps15a, Rps17, Rps19, Rps2,
Rps23, Rps26, Rps7, Rpsa-ps10, Rrm1, Rsad2, S100a6, Sdhb, Sdhc, Sec11a, Sec61a1, Sec61g, Selenof, Selenoh, Sem1, Set, Sf3b5, Sf3b6, Sfxn1, Siva1, Skic8, Skp1, Slc25a4, Smarcc1, Snhg1,
Snhg6, Snrnp25, Snrpa1, Snrpd2, Snrpd3, Snrpe, Snx3, Snx6, Socs2, Sod1, Spg21, Srgn, Srp14, Ssrp1, Steep1, Stmn1, Sumo3, Tcf12, Tfdp1, Tgtp1, Timm23, Tmem208, Tmod3, Tomm7, Top2a,
Topbp1, Tpi1, Tra2b, Tspan4, Tuba1b, Tuba1c, Tubb5, Tyms, U2af1, Ubb, Ubc, Ube2g1, Ube2l3, Ube2r2, Ubl5, Unc50, Uqcrb, Uqcrc2, Uqcrq, Vamp8, Vkorc1, Wdhd1, Ybx1, Ywhaq, Zmat3

Down-regulated or lower (275):
2410002F23Rik, AA407107, Actg1, Adgrg1, Adipor2, Ago2, Ahcyl1, Ahnak, AI503316, Ammecr1l, Ankrd10, Ankrd33b, Arf4, Arglu1, Arhgap45, Arl4c, Armcx2, Atp2a3, AU020206, AW549877, Bach1, Baz2a, Becn1, Blcap, Bltp3a,
Bnip2, Bnip3l, Brox, C79242, Capza1, Ccnd2, Ccnl2, Cct4, Cd14, Cd164, Cd1d1, Cd1d2, Cd24a, Cd93, Cdc42se1, Cenpa, Chd1, Chd4, Chrnb1, Cks2, Clk1, Cltc, Cnbp, Cog6, Cox7a2l,
Crem, Csad, Csnk1a1, Ctbp1, Ctla2a, Ctla2b, Ctnnb1, Ctsl, Cytip, Dazap2, Ddx17, Ddx3y, Ddx5, Ddx6, Degs1, Dennd5a, Diaph1, Dnaaf10, Dnajb6, Dusp1, Dynll1, Eef1a1, Eef2, Eif1, Eif1b,
Eif2s3y, Eif4a2, Eif5, Ell, Ell2, Elovl5, Epb41l4aos, Eprs1, Errfi1, Etnk1, Ewsr1, Fam107b, Fam98a, Fbxo9, Flt3, Fnbp4, Fnta, Fos, Fosb, Gabbr1, Gas5, Gdi1, Ggnbp2, Gm10845, GM19558,
Gm6570, Gnai3, Gnas, Golph3, Gsk3a, Gstm1, Gtf2i, Gtpbp2, H2-D1, H2-K1, H2-Q7, Hnrnph1, Hnrnpm, Hnrnpr, Hp1bp3, Hsd3b7, Ier2, Ifi203, Ifi211, Ifngr1, Igf1r, Igkc, Igkv6-23, Ik, Ilf3,
Ilrun, Inppl1, Itsn1, Ivns1abp, Jarid2, Jtb, Jund, Kctd12, Kmt2e, Lamp1, Laptm5, Lats2, Lmo2, LOC674800, Lrrc8a, Macf1, Mapk14, Mapk6, Marchf6, Mat2a, Mcl1, Mef2d, Mia2, Mir142hg, Myb,
Myef2, Nbr1, Ndfip1, Nfkb1, Nisch, Nrip1, Numa1, Oga, Ogt, Ormdl3, P2rx4, Pabpc1, Pcbp1, Pcx, Pcyox1, Pdha1, Pdhb, Phf23, Pim1, Pisd, Plgrkt, Plk3, Plscr1, Ppp1r15b, Ppp1r18,
Prkar1a, Prmt2ip, Procr, Prpf6, Ptk2b, Ptp4a1, Ptpn1, Ptprs, Pttg1ip, Pum2, Pura, Rab5if, Rac1, Rack1, Ramp1, Rela, Retreg1, Zfp36, Rnf44, Rpl10, Rpl21, Rpl28, Rpl3, Rpl5, Rpl7,
Rps11, Rps16-ps2, Rps18-ps6, Rps24, Rps27a, Rps27rt, Rps28, Rps3, Rps3a1, Rps6, Rragc, Rsrp1, Rtn4, Sar1a, Saraf, Sat1, Scd2, Sec24c, Serpina3g, Sf3b1, Shisa5, Ski, Slc12a2, Slc20a1, Slc25a36,
Slc39a7, Smad1, Smpdl3a, Son, Sp1, Add1, Srrm1, Srsf11, Srsf5, Srsf6, Ss18, St8sia4, Stat5a, Sun2, Tab2, Tacstd2, Tax1bp1, Tia1, Tial1, Tmed7, Tmem123, Tnfaip8, Tnpo2, Tprg1l, Tpt1,
Trafd1, Trim11, Trim25, Tsc22d1, Txnip, Uba5, Ubap2, Ube2b, Ubp1, Use1, Vmp1, Wbp1l, Wsb1, Ythdc1, Ywhag, Ywhaz, Zbtb20, Zc3h11a, Zfand5, Zfand6, Zfp281, Zfp36l1, Zfp36l2, Zfp598, Zfr

Set: 5-Fluorouracil 3385 mouse GSE1559 sample 3636
Study: GSE1559
